Organism: Homo sapiens
Source: Enrichr library LINCS L1000 Chem Pert
Set type: genes differentially expressed after treatment with a drug or compound
Resource: https://clue.io/

Up-regulated or higher (109):
- ASB4 (ankyrin repeat and SOCS box containing 4)
- IGF2BP2 (insulin like growth factor 2 mRNA binding protein 2)
- C5 (complement C5)
- ADH5 (alcohol dehydrogenase 5 (class III), chi polypeptide)
- IDUA (alpha-L-iduronidase)
- EDA (ectodysplasin A)
- NOTCH1 (notch receptor 1)
- AKT1 (AKT serine/threonine kinase 1)
- ABHD2 (abhydrolase domain containing 2, acylglycerol lipase)
- ITGAV (integrin subunit alpha V)
- FCER1G (Fc epsilon receptor Ig)
- COX8A (cytochrome c oxidase subunit 8A)
- JUN (Jun proto-oncogene, AP-1 transcription factor subunit)
- PATJ (PATJ crumbs cell polarity complex component)
- FOXM1 (forkhead box M1)
- AP1S1 (adaptor related protein complex 1 subunit sigma 1)
- GLIPR1 (GLI pathogenesis related 1)
- ELAC2 (elaC ribonuclease Z 2)
- LMAN2L (lectin, mannose binding 2 like)
- LST1 (leukocyte specific transcript 1)
- AGRN (agrin)
- PAN2 (poly(A) specific ribonuclease subunit PAN2)
- TANC2 (tetratricopeptide repeat, ankyrin repeat and coiled-coil containing 2)
- FOXRED2 (FAD dependent oxidoreductase domain containing 2)
- ARL4A (ARF like GTPase 4A)
- HSD17B11 (hydroxysteroid 17-beta dehydrogenase 11)
- TATDN2 (TatD DNase domain containing 2)
- CYP2E1 (cytochrome P450 family 2 subfamily E member 1)
- ARPC2 (actin related protein 2/3 complex subunit 2)
- NEU2 (neuraminidase 2)
- ARHGAP35 (Rho GTPase activating protein 35)
- PIP4K2A (phosphatidylinositol-5-phosphate 4-kinase type 2 alpha)
- CEP76 (centrosomal protein 76)
- RPS5 (ribosomal protein S5)
- DCAF10 (DDB1 and CUL4 associated factor 10)
- DIPK2B (divergent protein kinase domain 2B)
- NR1H2 (nuclear receptor subfamily 1 group H member 2)
- DYRK2 (dual specificity tyrosine phosphorylation regulated kinase 2)
- ARID4B (AT-rich interaction domain 4B)
- NR0B2 (nuclear receptor subfamily 0 group B member 2)
- ESD (esterase D)
- CCR3 (C-C motif chemokine receptor 3)
- MPC2 (mitochondrial pyruvate carrier 2)
- EBNA1BP2 (EBNA1 binding protein 2)
- DCAF11 (DDB1 and CUL4 associated factor 11)
- ANGPT2 (angiopoietin 2)
- ARHGEF3 (Rho guanine nucleotide exchange factor 3)
- PPFIBP1 (PPFIB scaffold protein 1)
- DNASE1L2 (deoxyribonuclease 1 like 2)
- RECK (reversion inducing cysteine rich protein with kazal motifs)
- ATP1B1 (ATPase Na+/K+ transporting subunit beta 1)
- MVB12B (multivesicular body subunit 12B)
- ASRGL1 (asparaginase and isoaspartyl peptidase 1)
- PPP2R5E (protein phosphatase 2 regulatory subunit B'epsilon)
- ERG (ETS transcription factor ERG)
- DCAF6 (DDB1 and CUL4 associated factor 6)
- CCHCR1 (coiled-coil alpha-helical rod protein 1)
- UBQLN2 (ubiquilin 2)
- ZYX (zyxin)
- EPOR (erythropoietin receptor)
- DDB2 (damage specific DNA binding protein 2)
- DTNA (dystrobrevin alpha)
- GSAP (gamma-secretase activating protein)
- FAM50B (family with sequence similarity 50 member B)
- C2CD5 (C2 calcium dependent domain containing 5)
- NR0B1 (nuclear receptor subfamily 0 group B member 1)
- HAVCR1 (hepatitis A virus cellular receptor 1)
- GMDS (GDP-mannose 4,6-dehydratase)
- GRID2 (glutamate ionotropic receptor delta type subunit 2)
- COL8A2 (collagen type VIII alpha 2 chain)
- DSG2 (desmoglein 2)
- RNPS1 (RNA binding protein with serine rich domain 1)
- FOXL1 (forkhead box L1)
- ZZEF1 (zinc finger ZZ-type and EF-hand domain containing 1)
- INVS (inversin)
- ESR1 (estrogen receptor 1)
- ZSCAN12 (zinc finger and SCAN domain containing 12)
- CYP1A2 (cytochrome P450 family 1 subfamily A member 2)
- PECR (peroxisomal trans-2-enoyl-CoA reductase)
- BGN (biglycan)
- ZWINT (ZW10 interacting kinetochore protein)
- EI24 (EI24 autophagy associated transmembrane protein)
- GNA11 (G protein subunit alpha 11)
- HSPA1L (heat shock protein family A (Hsp70) member 1 like)
- APOOL (apolipoprotein O like)
- ACTL7A (actin like 7A)
- GAPDH (glyceraldehyde-3-phosphate dehydrogenase)
- CBLL1 (Cbl proto-oncogene like 1)
- DUSP22 (dual specificity phosphatase 22)
- CCL25 (C-C motif chemokine ligand 25)
- MAIP1 (matrix AAA peptidase interacting protein 1)
- LITAF (lipopolysaccharide induced TNF factor)
- IGHM (immunoglobulin heavy constant mu)
- SNCA (synuclein alpha)
- WASHC3 (WASH complex subunit 3)
- ZSCAN16 (zinc finger and SCAN domain containing 16)
- BTF3P11 (basic transcription factor 3 pseudogene 11)
- CD74 (CD74 molecule)
- FRMPD1 (FERM and PDZ domain containing 1)
- CDKN2D (cyclin dependent kinase inhibitor 2D)
- LDB1 (LIM domain binding 1)
- DYNC2LI1 (dynein cytoplasmic 2 light intermediate chain 1)
- SMC1A (structural maintenance of chromosomes 1A)
- HUS1 (HUS1 checkpoint clamp component)
- PTK2B (protein tyrosine kinase 2 beta)
- PLEKHH3 (pleckstrin homology, MyTH4 and FERM domain containing H3)
- APOE (apolipoprotein E)
- MAPK14 (mitogen-activated protein kinase 14)
- GFI1 (growth factor independent 1 transcriptional repressor)

Down-regulated or lower (168):
ABCF2, ABLIM1, ACSBG1, ACTB, ACTR5, ADAM5, ADAMTS2, ADCY1, ADCY2, ADGRB3, ADGRE3, AICDA, ALDOB, ANKRD27, ANKRD36BP2, ANXA3, ANXA5, AP4S1, APAF1, APOBEC3C, APPBP2, ARFIP1, ARHGAP25, ARHGAP33, ARHGEF40,
ARID1A, ARMC8, ARSB, ARSL, ASAP3, ASB1, ASGR2, ATN1, ATP5MJ, ATP6V1D, ATP8B4, BCLAF1, BRCA2, BRD3, CACNA1I, CACNB1, CALM1, CAPN10, CAPNS1, CAPRIN1, CASP10, CD47, CD69, CD84, CD86,
CDC16, CDH18, CDHR5, CDKL5, CDR1, CENPE, CEP97, CES3, CHRNA4, CLCA2, CLEC7A, CNOT4, CNTLN, COA1, COL10A1, COL11A1, COL16A1, COL4A6, COL5A1, CPS1-IT1, CSGALNACT2, DAXX, DDX27, DEGS1, DEPDC5,
DGCR5, DICER1, DLD, DNAJC1, DNPH1, DUSP3, EED, EGFL6, EGFR, EID1, EIF4G1, ELMO1, EML3, EPHA4, ESRRA, EYA2, FAM215A, FAM50A, FCGR2C, FERMT2, FGF18, FGFR2, FOLH1, FRAT1, FRAT2,
FUBP1, FUT9, FXYD3, GABRA5, GARNL3, GCAT, GFI1B, GK, GMIP, GML, GMPR2, GNAS, GP2, GPATCH3, GPLD1, GPR25, GPRASP3, GPX7, GRK3, GSTA1, GTF2A1, GTF2H5, GTPBP4, GUCY1A2, H2AC8,
H2AZ2, H2BC9, HBB, HCN2, HFE, HOXB8, HROB, HSPB1, IFNA14, IFNA16, ITCH, ITGB5, KCNA2, KIFBP, KNOP1, LAX1, LHCGR, LSR, LYRM1, MAPKAPK5, MYL9, NENF, NT5DC2, NUSAP1, OXCT1,
PEBP1, PIGB, POU4F2, PRUNE1, PUF60, RPL23AP7, RPN1, RUVBL1, SACK1E, SLC37A4, STAT5B, TFDP1, TIMM17B, TPD52L2, TSR3, TWF2, WASF3, ZC2HC1C

Gene set: CPC006 A375 24H-dorsomorphin dihydrochloride-10.0
